NRF1 KO MOUSE GSE35124 CREEDSID GENE 2150 UP
Mus musculus (genes given as human orthologs), ChEA3 benchmark signatures

Content: genes that go up after a single transcription factor is knocked out, knocked down or overexpressed (GEO study)

Genes (328):
C1QC, LONP1, RPLP1, C4BPA, HNRNPAB, RPS12, IGFBP1, CROT, SNAP47, RPN2, CHCHD2, CDO1, EIF4H, ADGRE5, PGLYRP2, WBP1, IFI27, TPT1, MSRB1, POLR2L, ACAT1, CTSL, BST2, CRELD2, B2M,
MORF4L2, GRHPR, ABHD4, ATP6V1F, APOF, GSTA1, RPL39, BRD2, ACBD4, MYH9, RPLP2, TALDO1, PLIN2, ARSA, MTARC2, APOC2, SLC16A2, RPL19, ABCB4, H2AZ1, MCM6, GSN, GLUD1, TTR, HPRT1,
RHOC, STMN1, SEM1, LONP2, PCNA, PON1, CHCHD10, GCGR, PGAM1, ITM2B, HMGA1, RPL12, IGFBP7, CFB, MCFD2, TMEM53, HSPA5, EEF1A1, GULOP, GSTM2, GSTM3, GMNN, CS, ELOVL1, NENF,
CD81, RRBP1, SEC61B, ELOB, RPN1, PTTG1, MGST1, MRPS28, ADH5, TAGLN2, SLC22A7, GRN, CSRP2, RER1, FAM25C, TMEM176A, ARPC1B, ALDH1A1, CCND1, COX5A, ECHDC2, RPL5, RPL3, CALM2, CP,
ENTPD5, KRT18, LY6D, FBXO6, LGALS1, CDK5RAP3, CCT5, MGRN1, AMACR, BHMT2, SLPI, MRPL20, CIB1, WFDC2, NR1H4, HSP90B1, CYB5A, CAPZB, TMEM109, LMNA, LSR, LRRC58, SC5D, CRIP2, TIPE1,
PHYH, ATOX1, SREBF1, TUBA1C, TUBB2A, NR2F6, LUM, HSP90AA1, KLF2, YWHAH, ATP5IF1, TUBA4A, RPL17, CTSS, GOT2, TMED9, HDHD3, CTNNA1, SELENOP, PPP1CA, COX6C, RSRP1, THYN1, APOA1, LHPP,
CTSZ, RPS16, NUDT7, CTSB, CALR, SLC22A1, POLR2G, LECT2, CLU, CYP2E1, P4HB, AQP1, FMO5, RPL36A, RPS7, UBC, NME2, SLC35B1, ZFPM1, RPL22L1, SYVN1, SEC61A1, EIF3L, COMT, GPD1,
GLUL, RPL10, RPS23, HPX, FAU, ECHS1, MT-ND4L, RPL27, MT-CO2, LGMN, TGM2, SEC61G, HAO1, SLC25A5, SQSTM1, JUND, DNAJB11, PDIA6, ROMO1, FTH1, MDH2, SERF2, COMMD3, DHCR24, CTSD,
GSTA2, ATF5, PEPD, DUSP6, GALE, AVPI1, PAQR9, RACK1, DCN, RPL8, LRG1, ACAA2, GPX4, CTSH, COTL1, COL18A1, NEAT1, IL5, KRT8, ALAS1, PAFAH2, UROD, MANF, HINT1, RPS27L,
PLK3, RBP4, CLIC1, SPP2, MYL12B, C8A, INHBE, PDIA3, DNAJC19, CYP1A2, UBB, AZGP1, APOC4, TMED3, RPL41, LDHA, EPHX1, TMEM176B, VDAC3, MBL2, SELENOF, TMED10, JUNB, SLC25A25, TMSB4X,
SLC39A4, ADH4, S100A10, HMGCL, MYL6, RPS29, FABP2, GDF15, H3-3B, PSEN2, DBI, GSTP1, PNPLA7, AP1S1, LDLR, COX17, CNIH1, NMI, SLC39A7, MAD2L2, COA3, LAMP1, HNRNPA3, HSD17B2, BHMT,
SERP1, AHSG, LPL, RPS13, MARCO, RAN, COXFA4, SURF4, HMGCS1, RPL36AL, IFITM3, COX6A1, RPL15, CD5L, TSPAN31, SPCS1, SLC25A19, HAGH, TGFBI, BLNK, CLEC4F, ATP5MC3, C3, F11R, ADH1A,
F12, ANXA5, PRDX1, ABCB11, FABP1, GAS6, HSD3B7, MFGE8, ALB, RPS20, GSTM1, ITGB5, SERINC3, LGALS3BP, EHD1, LY6E, RPL11, COX7A2, RARRES2, ERP29, PERP, RPS28, ATP5F1B, RPS27A, AKR1A1,
RPL38, HP, CSAD
